K562 THALIDOMIDE 10NM 24H
Homo sapiens, Enrichr library Sciplex Drug Perturbation Signatures 2025

Set type: genes differentially expressed after treatment with a drug or compound
Resource: https://jaspar.elixir.no/

Up-regulated or higher (497):
ABCB8, ABHD18, ABHD2, ACADM, ACSS2, ACTG1, ACTR2, ADAMTSL4, ADARB1, ADD2, ADGRB3, ADH5, AEBP2, AFF1, AFF4, AGAP1, AHDC1, AHI1, AK1, AKAP9, AKR1A1, ALDH1A2, ANAPC1, ANAPC5, ANK3,
ANKLE2, ANKRD17, ANLN, ANO6, AP2B1, APLP2, AQR, ARHGAP12, ARHGAP24, ARHGAP35, ARID1B, ASCC3, ASH1L, ASXL2, ATP11B, ATP6V0A2, ATP9B, BAZ2A, BBX, BCAS3, BCAT1, BCLAF1, BLVRB, BMS1, BRAF,
BRAT1, BRIP1, BRWD3, BSDC1, BTAF1, BTBD9, CALCOCO2, CAMSAP2, CAMTA1, CAPZA1, CARHSP1, CASP8AP2, CBFA2T2, CCAR1, CCDC136, CCDC6, CCDC92, CCNI, CD2AP, CD84, CDC45, CDK5RAP2, CDKAL1, CEBPZOS, CELF1,
CENPB, CENPE, CEP350, CEP95, CFAP161, CHCHD3, CHST11, CIZ1, CKAP2L, CLCN3, CLCN6, CLEC16A, CLIC1, CLN8, CMC4, CMTR1, CNST, CNTNAP2, COG5, CORO1B, COX20, COX7A2, CPAP, CPED1, CRADD,
CREM, CRPPA, CSNK1D, CTBP2, CTCF, CTSD, CUL4A, CXXC5, CYTH3, DAZAP1, DCTN2, DEK, DENND6A, DIP2B, DMD, DMXL2, DNAJC11, DNAJC5, DYNC1I2, DYRK1A, E2F3, ECE1, ECHDC1, EFR3A, EIF3D,
EIF4G3, ELAPOR2, ELF2, ELP4, ENTPD5, EP300, EP400, ERC1, ESR1, ESYT1, EVI5, EZR, FADS2, FAM13A, FAM13B, FANCI, FARP2, FBXO11, FBXO28, FBXO42, FDPS, FKBP5, FOXO3, FRYL, FTL,
FYB1, FYCO1, G2E3, G3BP1, GALNT2, GALNT5, GATD1, GBE1, GGT7, GIGYF2, GLG1, GMDS, GMPR, GNA13, GNAQ, GNGT1, GOLGA4, GOLM2, GOT2, GPATCH8, GPBP1L1, GPR107, GRB10, GSPT1, H2AC6,
H4C3, HAUS8, HBS1L, HDAC8, HELQ, HERC1, HERC4, HIP1, HIPK2, HNRNPD, HP1BP3, HSP90AA1, HSPA5, IARS1, IFNAR1, IGF2BP3, IGF2R, IGSF1, ILF3, IMMP2L, INSIG1, INTS6L, ITGA5, ITGB1, ITPR1,
JAK1, JARID2, JMJD1C, KAT6A, KATNIP, KCNK1, KDM4B, KDM7A, KEL, KHDC4, KIAA0319L, KIAA1958, KIDINS220, KIF13A, KIF18B, KIF1B, KIF4A, KLHL24, KMT2C, LARP4, LARP4B, LDLR, LIMK1, LIN52, LMAN1,
LMBR1, LMNA, LRIG2, LRPPRC, LRRC47, LTBP1, LTBP4, MACROD1, MALRD1, MAML2, MAML3, MAN1A2, MAP3K8, MAP4K5, MAPK1IP1L, MAPRE2, MAST2, MBD5, MBNL1, MBNL2, MCCC1, MEIS2, MELK, MFGE8, MFHAS1,
MGAT5, MGME1, MIDEAS, MLLT10, MMAB, MMP12, MSH6, MSI2, MTHFD1, MYO1F, N4BP2L2, NAMPT, NAP1L4, NASP, NBAS, NBEAL1, NCAPG2, NCOA7, NCOR1, NCOR2, NDRG3, NDUFS6, NEMF, NFATC2, NGLY1,
NME7, NMT2, NOL10, NPC1, NPEPPS, NPLOC4, NR2F2, NR6A1, NSD3, NT5DC1, NUDC, NUP107, NUP153, NUP160, NUP205, NUP43, NUP98, OCIAD1, OGDH, OSBP, OSBPL8, P2RX1, PACS1, PACSIN2, PAPOLA,
PCBP2, PCYT1A, PDAP1, PDE3B, PDE7A, PDPK1, PFKFB4, PHF20, PHIP, PIAS1, PIBF1, PIGU, PIK3C2A, PIK3CA, PIP5K1A, PKD1, PKN1, PKP4, PLCB1, PLCL1, PLD3, PLEC, PLXDC2, PMEPA1, POFUT3,
POGZ, POLA2, POM121, PPM1E, PPP1R12B, PPP3CB, PRELID2, PRKAR2A, PRKAR2B, PRKCB, PRKDC, PRPF40B, PSMB1, PSMD14, PTBP3, PTGES2, PTK2, PTPRC, PUM1, PWWP2A, QARS1, QKI, RAB10, RAB3GAP1, RABGAP1L,
RABL6, RANBP2, RAP1B, RBFOX2, RBM14-RBM4, RBM19, RBM33, RDH11, RDH13, REEP3, RFX2, RFX7, RLF, RNF10, RNF11, RNF111, RNF157, RNF216, RNF24, RNF4, RP9, RPL12, RPL3, RPS24, RPS27,
RPS6KC1, RRAS2, RRP1B, RSF1, RSRC1, RTN3, RTN4, RUNX1, SAMD4A, SAP30BP, SASS6, SBNO1, SCFD1, SCFD2, SCMH1, SCYL2, SDCCAG8, SEC16A, SEC24A, SEC31A, SEC63, SEPTIN6, SFXN5, SH2B3, SH3BGRL,
SH3GLB1, SHCBP1, SIK3, SLC11A2, SLC1A5, SLC25A12, SLC25A37, SLC30A6, SLC30A9, SLC35E1, SLC3A2, SLCO2B1, SMARCA5, SMARCC1, SMG6, SNAP23, SNX14, SNX25, SNX9, SOAT2, SPAG9, SPIDR, SQSTM1, SRGAP2C, SRSF11,
SRSF9, SSH2, SSR2, SSRP1, ST3GAL3, STAU2, STIM1, STK40, STRN, STXBP5, SUFU, SUPT3H, SUZ12, SYCP2, TACC1, TAPBP, TARS1, TBC1D22B, TBC1D5, TBCE, TCF12, TERF2, TFB1M, THSD4, TM9SF4,
TMF1, TMPO, TNRC18, TNRC6A, TOMM20, TOMM40, TPMT, TRAPPC9, TRIM56, TRMT2A, TSPAN14, TTC28, TTF2, TUBA1C, TUBB, TULP4, TUSC3, TXNIP, UBA2, UBE2K, UBE3C, UBE3D, UBR5, UFD1, USO1,
USP12, USP34, USP9X, UTRN, VPS13B, VPS26C, VPS50, VPS54, WAC, WDR33, WDR36, WDR83OS, WIPF1, WRN, WWP1, YTHDF3, ZBTB20, ZFAND3, ZNF251, ZNF43, ZNF611, ZNF638

Down-regulated or lower (499):
AARS1, ABCB10, ABCC4, ABCC5, ABL1, ABL2, ABO, ACAD10, ACYP2, ADAMTS14, ADAMTS3, ADCY7, ADGRE2, ADGRV1, AFG2A, AGFG1, AKIRIN1, AMFR, AMPD3, ANK1, ANKS1A, AOPEP, ARHGAP18, ARHGAP6, ARID1A,
ARRB1, ASAH1, ASF1B, ASH2L, ASXL1, ATAD3A, ATE1, ATF7IP2, ATL3, ATP13A2, ATP2A2, ATP5MG, ATP6V0B, ATP6V0E1, ATXN10, ATXN2, BACH2, BAZ1A, BAZ2B, BCAP31, BCOR, BDP1, BHLHE40, BLTP3B, BLZF1,
BPTF, BRD2, BSG, BZW2, CAB39, CALN1, CAPN2, CBFA2T3, CCDC14, CCDC47, CCDC91, CCNY, CDC14A, CDC27, CDC42, CDC42BPA, CDC7, CDCP1, CDH12, CDK12, CDR2, CENPC, CENPF, CENPP, CEP170,
CEPT1, CERS6, CHCHD2, CHD9, CHLSN, CLNS1A, CMBL, CMIP, CMTM4, CNKSR3, CNOT1, CNTRL, COA1, COA7, CPEB1, CREB3L2, CRLF3, CSDE1, CSTPP1, CTDSPL, CTNNA1, CTNNB1, CTNNBL1, CYB5B, DCAF10,
DCHS2, DCLRE1C, DCTN4, DDIT4, DDX42, DDX50, DECR1, DENND4A, DESI2, DHX32, DHX36, DHX9, DLGAP3, DMTF1, DNAJC6, DNAJC7, DRC8, DST, DSTYK, DTL, ECD, ECPAS, EEF1D, EEF2K, EEFSEC,
EGFL7, EGLN1, EHMT1, EIF3I, EIF4G1, ELOA, ELOF1, ELOVL6, ENO1, EPRS1, ERBIN, ESF1, ESRRA, ESRRB, EXOC3L2, F2RL3, FAF1, FAM168A, FANCC, FANCD2, FBH1, FBXW11, FBXW7, FBXW8, FCHO1,
FGF13, FLNA, FLVCR1, FNBP1L, FPGS, FUBP1, FXR1, FXYD5, GAB2, GALNT1, GATA1, GFM2, GGA3, GIPR, GNB1, GPBP1, GSE1, GSTCD, GTF2H1, GTF3C2, HACD3, HADHA, HDAC7, HEATR5B, HECTD1,
HECTD4, HELZ, HERC2, HINT1, HIRA, HMGA1, HNRNPC, HNRNPLL, HNRNPR, HNRNPU, HSPA4, HSPA9, IGBP1, IGF2BP2, IMMT, ITFG2, ITGB5, ITSN2, KANSL1, KATNBL1, KIF21A, KLHDC10, KLHL22, KMT2A, KMT2E,
KMT5A, KNL1, KRT18, KTN1, LARP1, LBR, LCORL, LDHA, LDLRAD3, LIN28B, LIN9, LMAN2, LMO2, LRP5, LUZP1, LYN, LYRM4, MACF1, MADD, MAP1B, MAP3K14, MAP3K5, MAP4K3, MARCHF3, MARCHF7,
MARK2, MBTD1, MBTPS1, MED15, MFSD11, MND1, MPV17, MRPL20, MRPS25, MRRF, MRTFA, MTCH2, MTREX, MUSK, MYBL2, MYL4, MYLIP, MYO1D, MYT1, MZT2A, NAA15, NAA25, NARS2, NCKAP1, NDUFA2,
NDUFAF6, NEDD4L, NFE2L2, NFIA, NIPBL, NOL11, NOL9, NONO, NOSTRIN, NR3C1, NRDC, NRF1, NSD1, NSMCE2, NT5C3A, NT5DC3, NUP214, NUP42, NUP54, NUP85, NUP93, NVL, ODF2, OPA3, P4HB,
PABPC1, PALS2, PAN3, PARK7, PCDH9, PCM1, PCNP, PCNX4, PDCD6IP, PDLIM5, PDLIM7, PDS5A, PFDN1, PHACTR4, PHTF1, PICALM, PIGG, PIK3C3, PIK3CB, PIP5K1B, PITX1, PKIB, PKM, PKN2, PKN3,
PLOD1, POLR1A, POTEF, POU2F1, PPARD, PPIB, PPIP5K2, PPM1F, PPP2R5E, PPP6R3, PRKCA, PRKRIP1, PROC, PRR16, PSPC1, PTBP1, PTK2B, PTPN12, PTPN2, PTPN7, PTPRB, PUM2, QPCTL, R3HDM2, RAB11FIP1,
RAB7A, RANBP10, RBBP6, RBM20, RBM39, RBM41, RBM6, RBSN, RCOR3, RERE, REV3L, RINT1, RIPK1, RNF168, RNF217, RNF41, ROCK2, RORA, RPAP2, RPAP3, RPL14, RPL15, RPL18, RPL19, RPL22,
RPL23, RPL28, RPL29, RPL37, RPL37A, RPL6, RPL7L1, RPLP1, RPS17, RPS3, RPS5, RPS6, RPS7, RPS8, SCAP, SCG3, SDHC, SEC24B, SEMA4B, SEPTIN9, SERF2, SETD5, SF3A3, SFPQ, SIL1,
SINHCAF, SLC16A1, SLC25A21, SLC25A3, SLC38A10, SLC39A11, SLC5A3, SLC6A6, SLMAP, SMARCAD1, SMC1A, SMC3, SND1, SORBS1, SOS1, SP3, SPTBN2, SREBF2, SRMS, SRP72, SRRM1, SRSF3, SS18L1, SSBP2, SSBP3,
SSR1, ST6GAL1, ST8SIA6, STAG2, STIP1, STON2, STRN3, STX8, STXBP4, SUMF1, SYNJ2, TAF15, TAMM41, TANC2, TBCA, TCERG1, TEAD1, TESK2, TET3, TFDP2, TGFBR3, TGOLN2, THADA, THEM4, TIMM23,
TIMP1, TIPIN, TLK1, TMEM135, TMEM181, TMEM267, TNFAIP8, TNIK, TNKS, TNPO1, TNPO3, TOM1L1, TOP1, TP53BP1, TPM4, TPX2, TRAP1, TRIM24, TRIM33, TRUB2, TSC22D2, TSEN2, TSLIG1, TTC17, TTC3,
TTC7B, TUBGCP2, TYW1, UBAC1, UBAC2, UBE2B, UBE2D2, UBE2L3, UBE2N, UBE2R2, UBP1, UQCRC2, USP24, UTP20, UVRAG, VAC14, VDAC1, VDAC2, VKORC1L1, VPS35L, VPS36, VPS41, VRK1, VWA8, VWDE,
WDR12, WEE1, XPO1, XPO4, YARS1, YES1, YWHAG, YY1AP1, ZBTB35, ZBTB7A, ZC3H13, ZDHHC3, ZEB1, ZFAND6, ZMYND8, ZNF124, ZNF207, ZNF215, ZNF326, ZNF367, ZNF397, ZNF655, ZNF782, ZSCAN5A
